PF-00562151-00-6868
Homo sapiens, Harmonizome dataset CMAP Signatures of Differentially Expressed Genes for Small Molecules

Set type: small molecule perturbation
Association: gene-small molecule associations by differential expression of gene following small molecule perturbation
Measurement: gene expression by microarray

Increased expression (98):
C1orf54, IPO8, ST7L, ACADS, HPN, CAMKMT, SNCA, MITF, FLJ22184, GLB1L, ALPK1, CYP2A6, SAP30, ZDHHC14, RPL23AP32, PBXIP1, IFIT1, SEMA4D, SND1-IT1, ETV5, SPRY1, NOL10, HDAC7, VPS33A, ADCY1,
B4GALT1, NAAA, MYL4, CORO7, NR4A2, AMH, RNASEL, TCTN2, SPRY4, ABCC3, ATP6V0A2, BRINP2, STOML1, MST1L, LINC00597, TP63, IFT74, UPK2, ERP44, TNFRSF10C, HLA-DMA, TMEM63A, C22orf46P, GUCY1B2, CRY2,
ZFP36L2, CA4, CTBS, SMA4, NF2, SOX18, NKX3-2, ZCCHC14, ATF6B, FOSL1, CA9, WAS, PALM, PCDHA6, DUSP4, DHRS9, CXCR4, CHAC1, VPS9D1, KDM4B, RABGAP1L, PTHLH, CCDC69, CAPN2, GUCY1B1,
NF1, KANSL1L, TUBA3C, SEC24D, C14orf132, EGR1, AGAP2, NFKBIB, PHLDA1, TNFRSF21, STK11, TTC9, GJB3, KDM5C, B3GALT4, DOHH, ADAMTS13, F3, MAFF, ZKSCAN5, RANBP3, SLC16A5, DYRK3

Decreased expression (99):
- SLC8B1 (solute carrier family 8 member B1)
- RANBP17 (RAN binding protein 17)
- TAGLN (transgelin)
- CLDND1 (claudin domain containing 1)
- R3HCC1L (R3H domain and coiled-coil containing 1 like)
- ZNF747 (zinc finger protein 747)
- CEP85 (centrosomal protein 85)
- PRRG1 (proline rich and Gla domain 1)
- TEX14 (testis expressed 14, intercellular bridge forming factor)
- CYP2R1 (cytochrome P450 family 2 subfamily R member 1)
- CORT (cortistatin)
- NMD3 (NMD3 ribosome export adaptor)
- NUP62CL (nucleoporin 62 C-terminal like)
- GOLGA8B (golgin A8 family member B)
- LMNB1 (lamin B1)
- BAGE (B melanoma antigen)
- PDZRN3 (PDZ domain containing ring finger 3)
- ACTR8 (actin related protein 8)
- REM1 (RRAD and GEM like GTPase 1)
- CIDEC (cell death inducing DFFA like effector c)
- BRINP3 (BMP/retinoic acid inducible neural specific 3)
- RASSF2 (Ras association domain family member 2)
- MMRN2 (multimerin 2)
- TAB1 (TGF-beta activated kinase 1 (MAP3K7) binding protein 1)
- CHML (CHM like Rab escort protein)
- TMEM38B (transmembrane protein 38B)
- IDI2-AS1 (IDI2 antisense RNA 1)
- SDS (serine dehydratase)
- ZBTB22 (zinc finger and BTB domain containing 22)
- PCDHGB5 (protocadherin gamma subfamily B, 5)
- RAB30 (RAB30, member RAS oncogene family)
- RIPK1 (receptor interacting serine/threonine kinase 1)
- ITPKB (inositol-trisphosphate 3-kinase B)
- SERPINE2 (serpin family E member 2)
- GAMT (guanidinoacetate N-methyltransferase)
- CSTF3 (cleavage stimulation factor subunit 3)
- SP1 (Sp1 transcription factor)
- NFKBIL1 (NFKB inhibitor like 1)
- SLC25A23 (solute carrier family 25 member 23)
- PNRC1 (proline rich nuclear receptor coactivator 1)
- DEAF1 (DEAF1 transcription factor)
- ADAM15 (ADAM metallopeptidase domain 15)
- NPFFR1 (neuropeptide FF receptor 1)
- ELOVL4 (ELOVL fatty acid elongase 4)
- RAB33A (RAB33A, member RAS oncogene family)
- SCG2 (secretogranin II)
- NIPAL2 (NIPA like domain containing 2)
- C5AR2 (complement C5a receptor 2)
- ZNF573 (zinc finger protein 573)
- SLC27A6 (solute carrier family 27 member 6)
- ZNF646 (zinc finger protein 646)
- YIPF5 (Yip1 domain family member 5)
- KYAT1 (kynurenine aminotransferase 1)
- EXOC5 (exocyst complex component 5)
- CA2 (carbonic anhydrase 2)
- DCTN4 (dynactin subunit 4)
- ARHGEF26 (Rho guanine nucleotide exchange factor 26)
- CA5BP1 (carbonic anhydrase 5B pseudogene 1)
- METTL16 (methyltransferase 16, RNA N6-adenosine)
- CLGN (calmegin)
- MUC6 (mucin 6, oligomeric mucus/gel-forming (gene/pseudogene))
- VCPIP1 (valosin containing protein interacting protein 1)
- CYP1A1 (cytochrome P450 family 1 subfamily A member 1)
- ZBTB44 (zinc finger and BTB domain containing 44)
- STK16 (serine/threonine kinase 16)
- BRIP1 (BRCA1 interacting DNA helicase 1)
- FLJ21369
- ZBTB6 (zinc finger and BTB domain containing 6)
- PIK3R5 (phosphoinositide-3-kinase regulatory subunit 5)
- ERCC4 (ERCC excision repair 4, endonuclease catalytic subunit)
- H2BC11 (H2B clustered histone 11)
- LIG4 (DNA ligase 4)
- CHRNB2 (cholinergic receptor nicotinic beta 2 subunit)
- FNTB (farnesyltransferase, CAAX box, subunit beta)
- RAB23 (RAB23, member RAS oncogene family)
- QPCTL (glutaminyl-peptide cyclotransferase like)
- GSTCD (glutathione S-transferase C-terminal domain containing)
- LNPEP (leucyl and cystinyl aminopeptidase)
- STXBP3 (syntaxin binding protein 3)
- SGPP1 (sphingosine-1-phosphate phosphatase 1)
- EIF2S3 (eukaryotic translation initiation factor 2 subunit gamma)
- DSE (dermatan sulfate epimerase)
- SRSF8 (serine and arginine rich splicing factor 8)
- LZTFL1 (leucine zipper transcription factor like 1)
- CES3 (carboxylesterase 3)
- TET3 (tet methylcytosine dioxygenase 3)
- KRT83 (keratin 83)
- KLF2 (KLF transcription factor 2)
- TMEM230 (transmembrane protein 230)
- C19orf73 (chromosome 19 open reading frame 73)
- LRRC17 (leucine rich repeat containing 17)
- PLA2G3 (phospholipase A2 group III)
- CLCN6 (Cl-/H+ antiporter 6)
- CYP26A1 (cytochrome P450 family 26 subfamily A member 1)
- ZW10 (zw10 kinetochore protein)
- GNA13 (G protein subunit alpha 13)
- LSM14B (LSM family member 14B)
- ZNF492 (zinc finger protein 492)
- TRIM36 (tripartite motif containing 36)
